# AKR1C4

Organism: Homo sapiens
Source: Harmonizome dataset LINCS L1000 CMAP CRISPR Knockout Consensus Signatures
Set type: gene perturbation
Association: gene-gene associations by differential expression of gene A following perturbation of gene B
Measurement: gene expression by L1000 assay

aldo-keto reductase family 1, member C4. This gene encodes a member of the aldo/keto reductase superfamily, which consists of more than 40 known enzymes and proteins. These enzymes catalyze the conversion of aldehydes and ketones to their corresponding alcohols by utilizing NADH and/or NADPH as cofactors. The enzymes display overlapping but distinct substrate specificity. This enzyme catalyzes the bioreduction of chlordecone, a toxic organochlorine pesticide, to chlordecone alcohol in liver. This gene shares high sequence identity with three other gene members and is clustered with those three genes at chromosome 10p15-p14. [provided by RefSeq, Jul 2008] (NCBI Entrez Gene Database, 1109)

Increased expression (249):
ADI1, E2F2, MAGEA3, SORL1, TFF1, SCGB2A2, TMT1A, SLC6A8, IGFBP2, ZFP36L2, MAGEA12, HOXC6, DEPTOR, VCAM1, COQ8A, FBXO11, SLC25A1, SORD, FCGBP, ZBTB18, MT1G, TFF3, CDCA4, DCXR, PBK,
NEK2, EIF4B, CPS1, MT1H, VAV3, SCGB1D2, PCBP2, PIP5K1B, NLGN4X, PCOLCE2, UNG, LIG1, DAXX, IMPDH2, PRPF4, SLC47A1, NME4, MT1HL1, BIRC5, ATP6V0E2, SEPHS1, KIF20A, SLC39A14, NAT1, CHGB,
ATP5MC2, ASF1B, PGAM1, PLK1, ORC1, HPRT1, RNASEH2A, PRDX2, FBL, RAB21, COG2, RBM38, SUV39H1, MXI1, ALDH6A1, RPS26, CALD1, CCNF, XK, EIF3K, RUNX3, AURKA, NPR3, CLCA1, FOXM1,
ESD, XPO7, SLC39A4, MAT2B, CD96, MRPS2, HBB, GPI, RPS5, SHLD2, MT1F, LEF1, UGT2B28, COPS7A, SERPINE2, NHEJ1, SDC1, SPC25, PFDN5, SFRP1, GUCY2C, QDPR, CXCL12, FKBP4, ACSF2,
PHB2, TDP1, MUC2, KIF11, MAP2K6, HK2, AOC1, SUMO3, UGT2B17, HLA-DPA1, CTSW, TKTL1, SLC25A5, ECI2, NHERF1, SHCBP1, DLK1, CA2, PTPRZ1, LEFTY1, TFAP2C, GLRX5, ABHD10, ST6GALNAC2, ALDH18A1,
ATP2A3, AGPAT5, MRPS27, PARPBP, HIGD2A, TMA16, FGFR3, STC1, ACP3, PRKAG1, RXYLT1, PUF60, CD3E, RPS6KA1, HACL2, EEF2, RBM8A, MACIR, CTNNAL1, BAG1, NIPSNAP1, MARCHF8, EAPP, FABP1, SH3YL1,
ENPP2, RASIP1, SRI, CDT1, ANAPC15, GLUD1, BUB3, CLASRP, ITK, PRKACB, UBAC1, AMDHD2, DHPS, COX16, HLA-DMA, SI, CCNA2, MOB1A, AKAP7, DEFA5, LINC00623, EEF1D, MT2A, RAD51, GATM,
BBOF1, PLCL2, LASP1, CPOX, COL15A1, RPL36, PKIG, RUVBL1, HAUS4, TOMM20, ESR1, RLIG1, PAFAH1B3, ALAD, CCNE2, SCUBE2, VRK3, MT1E, MAGEA1, C1QBP, TRIP13, SPINK4, PRF1, CDHR5, TPTE,
TCEA1, GINS3, SLC25A13, H1-10, GAL, IMPA2, SLC17A3, LAGE3, DLEU1, SLC35A3, PRKCA, SF3A2, MAD2L1, PRAME, GAP43, IFRD2, ELOVL6, SKIC8, MLEC, MTR, PSME1, CIAO3, DUT, LRRN3, L1TD1,
C9orf78, LSM6, SSX2IP, HLTF, NOP53, AQP3, RPL29, HDGF, LY75, SRBD1, LIG3, LYPLA1, GREB1, TGFBR3, FANCI, GRWD1, ZNF185, SPAG5, PGAP3, EVL, CES1, TACC3, RBMX, AHCY

Decreased expression (249):
S100A8, NFKBIE, S100A9, CXCL8, FN1, MEF2C, IFI44L, TLR4, AKR1C2, IFI6, RNASE1, UCHL1, CTSH, PCNA, SLC7A11, SCARB2, TSPAN8, AKR1C1, CRK, ID1, MMP7, ENC1, CYP4B1, SFN, IER5,
G0S2, ISG15, GASK1B, SIRT3, HMOX1, EGR2, KRT19, TBX2, CYBB, EREG, ATF3, ADGRF5, ADGRG2, AHR, SAT1, DDIT3, MECOM, MMP1, PLK2, LYZ, LYPD1, DYNLL1, NEAT1, PPP1R15A, WSB1,
SLPI, TES, ITGAM, TTN, LIMCH1, CFB, ACSL1, CDKN1A, CHI3L1, GLRX, RIT1, TIPARP, TSPYL5, PRNP, HOPX, LXN, ATP1A2, XAF1, CXCL13, DUSP1, TNFAIP6, RIN2, CCL20, CHP1, CD163,
MBNL2, TCEAL9, CLEC7A, MX1, FLRT3, GOLT1B, C5AR1, NPY, PRSS3, PPIC, CXCL10, ABHD4, SIRPA, ECM1, SPINK1, ACOT9, TNNC2, LRRC17, KRT23, KAZN, FILIP1L, RASGRP3, TNNI2, MICAL2, OAS1,
PFKFB3, CEACAM6, PLIN2, TACSTD2, CLEC3B, S100P, CKM, LAMP3, INAVA, GDF15, HPGD, DAPK1, RGCC, ORM1, KLF6, ADGRL2, MCM2, SST, FRS2, AKR1C3, CCND2, CSTA, SPRY1, TYMP, PLS3,
CHAC1, MDM2, NCF2, CD52, LMO2, EGR1, YBX3, IFRD1, IRF7, MYO6, ITPR3, CHST15, HERPUD1, PGGHG, CYP1B1, ZNF160, ACTA1, MMP9, TM4SF1, CD14, SEL1L3, ABCC1, MAF, PDZK1IP1, TIMP1,
GPX2, CLDN4, LY96, LDOC1, CXCL1, KLHL41, TALDO1, CDKN2A, NCK1, ATP8B1, PJA1, CRP, MAP4K4, IDS, DOCK9, LPAR1, JAG1, MYL11, NMRK1, MLLT11, PRKCZ, ASPN, SPRY2, IFNGR1, SMAD3,
OLFML2A, ZKSCAN1, LCN2, MCL1, PTGIS, GUSBP3, PPP1R13B, CCNL2, DNAJB4, HAUS2, FBXW7, CD36, COL5A2, FBXW12, MYL1, ZBTB20, HERC6, FUT8, POLR2L, IFI27, SAMSN1, TGFA, TLR2, TBC1D8, PIEZO2,
FNDC3B, POU2AF1, PLN, CLIC5, SCNN1A, HBEGF, PNRC1, DOCK4, ARPP21, MIR22HG, CLEC2B, PLCB1, STEAP1, MET, TNFRSF10B, SFRP4, TNNC1, EMP1, SERPINB2, IFIT3, ANO3, MAOA, NOTCH2NLA, ZMYM2, PFN2,
ZNF91, PDE4DIP, BIRC3, STX12, SERPINH1, JMJD1C, HSPB8, RAB1A, TGM2, IL32, JUP, THBS2, DDN, LAPTM5, RAB11FIP1, AKR1B10, C3, FOSB, SLC75A1, YAP1, TNFAIP3, EPS8L2, C1QA, MYL2

Link: https://ncbi.nlm.nih.gov/gene/1109
